Rna-Seq Neutrophils Antiphospholipid Syndrome GSE102215 1
Homo sapiens, Enrichr library RNAseq Automatic GEO Signatures Human

Study: GSE102215
Set type: genes differentially expressed between conditions of a GEO RNA-seq study

Up-regulated or higher (250):
AATF, AC109486.1, ADPRS, AGTRAP, AKIRIN2, ALDOA, ALPL, APMAP, APOL2, ARID3A, ARLN, ARPC3, ARPC4, ATP5MJ, ATP6V0D1, ATP6V0E1, ATP6V1E1, B2M, B3GNT8, BASP1, BCAP31, BLOC1S1, C11orf68, C1GALT1C1, C2orf76,
CAMKK2, CAP1, CAPZB, CARD16, CASP1, CBFA2T3, CD37, CD59, CDA, CDC123, CDC42, CDIPT, CEBPA, CEP19, CHIC2, CHMP1A, CHMP2A, CHMP5, CHST11, CIRSR, CLCN4, CLEC2B, CLEC4A, CLIC1, CNBP,
CNIH4, COP1, COX6B1, CSK, CTD-2545G14.7, CTSZ, CXCL1, DAD1, DEDD, DEGS1, DHRS7, DHRS9, DHRSX, DNAJC5, DNAL4, DYSF, EDEM2, EPHB4, ERP44, FADD, FKBP1A, FLOT2, FTH1P11, FTH1P15, FTH1P20,
FTH1P3, GBA1, GLIPR2, GLRX, GLT1D1, GMFG, GPANK1, GPSM3, GRB2, GTF2B, GYG1, H2AZ1, H3-5, H3P6, HCAR2, HLA-A, HLA-E, HMOX1, HNRNPF, HSD17B11, HSPA1A, HSPA1B, ICAM3, IER2, IFI16,
IFI35, IGFLR1, IL17RA, IL2RG, JPT1, JSRP1, KPNB1, LASP1, LAT2, LILRA5, LILRB3, LMO2, LSP1, LST1, LTAP1, LY96, LYL1, LYRM1, LYSMD2, MAP4K4, MARCHF5, MBD2, MBD6, MFAP1, MID1IP1,
MKKS, MLLT1, MMADHC, MSRA, MSRB1, MTARC1, MYL12A, NADK, NATD1, NDUFA1, NDUFB3, NDUFB6, NMI, NRBF2, NUP214, OAZ1, OS9, OSBPL1A, OSTF1, OXER1, PADI2, PCMT1, PDK3, PELO, PGAM1,
PGM1, PHF23, PIK3AP1, PINK1, PLIN3, PLSCR1, POMP, PPM1M, PPP1R11, PRR13, PSMA7, PSMB10, PSMB3, PSMB8, PSMB9, PSMD4, PSME1, PTK2B, PTPRJ, PYGL, RAB27A, RAB32, RAB35, RAB43, RAB5A,
RAB8A, RAC2, RAD23B, RALB, RASSF3, RGS19, RGS2, RNF10, RNF135, RNF145, RNF181, RNF185, ROPN1L, RP11-326A19.5, RRAGA, RTF2, S1PR4, SCNM1, SDHAF2, SEPHS2, SF3B6, SH3BP5L, SHISA5, SLC35A5, SLC39A1,
SLCO3A1, SMCO4, SNX3, SOWAHD, SQOR, ST3GAL2, STYXL1, SUMO1, SUPT4H1, TALDO1, TAP1, TBC1D1, TBKBP1, TECPR2, TGFB1, TINF2, TKT, TMCC3, TMEM179B, TMEM50A, TMEM60, TOR1A, TOR4A, TRAFD1, TRIM21,
TRIM69, TSG101, TUBA1B, TXN, TXNDC17, UBALD2, UBAP1, UBC, UBE2D1, UBE2D3, UBE2L3, UBE2L6, UBQLN2, UBTD1, USB1, USP10, WBP1L, WBP2, WDTC1, YWHAZ, ZBED11, ZBTB7B, ZMAT2, ZNF319, ZNF787

Down-regulated or lower (250):
MCM4, PER3, ZFP90, ZBTB25, WRN, SPRYD4, ZRANB2, TCERG1, NIPA1, DOCK3, NLRC3, ZNF76, MRPS25, CROCCP2, ARMCX5, RRAS2, GREM2, NOM1, ANKRD36C, HAUS2, DYNC2I1, CHST12, ZC3H8, PITPNM2, AHNAK,
MRTFB, RP11-402J7.2, NHLRC2, ITFG2, ZNF558, OSGEPL1, MTR, MAGED1, ETS1, MYBL1, CARF, CA5B, CCR4, ZDBF2, CCAR1, STAT4, WDR27, SCAI, FAIM, METTL16, CPLANE1, HEG1, TFDP2, SUN1, AMIGO1,
ECHDC2, SNRPA1, EXOSC2, KICS2, ZNF326, CHD6, BMPR1A, ZKSCAN8, EFCAB13, ANKRD20A5P, ALG10B, RP11-188C12.2, MAP9, RORA, ZNF706, TTC34, PGAM5, PPP2R2B, PRDM15, ZFP30, POGLUT3, DOP1A, OBSCN, ZBTB20, KIF5C,
CAMK4, COQ4, PHF6, TUBE1, LANCL1, FAM169A, THOC1, STARD9, ADGRL1, ITK, NRIP2, EXOG, RP11-949J7.8, PAAF1, GOLGA6L1, ABI2, IBTK, RRN3P1, ANKH, CDC7, ITPR3, NCBP1, PSTK, WDR75, MASP2,
KLF8, LRIG2, IRGQ, PMS1, PHF10, URGCP, ZNF551, NFATC2IP, PNPLA7, RALGAPA1, MOB1B, SLC35A3, ANKRD36, ARHGAP21, RTTN, MBNL3, GNPTAB, DOK6, ZNF550, AAK1, AKT3, ZNF286A, BMS1P1, GABPB2, THEM5,
POLE, GARNL3, MDN1, CEP78, LAX1, PLA2G2D, CYP4V2, HEATR1, PCSK7, NBPF12, SLC16A7, NR2C1, CLOCK, PIGH, HEMK1, STAG3L3, SLFN12L, TPD52, MRPS31P5, IL2RB, DDX47, ZNF121, LONRF2, ULK2, CROT,
TUBGCP5, NAF1, STXBP4, CUL4A, TTC19, DDHD2, CBX5, RP11-1212A22.1, DYNC2H1, CCDC50, DMAC2L, DENND11, EIF2AK4, SMYD4, RFX7, RP11-686D22.10, KCNA3, SLC25A42, TATDN2P2, LTK, SARM1, ARHGAP8, BMS1P2, AGAP9, KATNAL1,
NUP188, KIAA1586, SYNJ2BP, CBLB, IKZF3, UTP20, MPHOSPH9, RPAIN, GOLGA8N, PRR5, GP1BA, RNF125, RASGRP1, SYNGAP1, ADAMTS10, RGS9, PKD1P6, YPEL1, APOOL, PHLDB2, ENOSF1, DIS3L2, P3H4, SLC25A4, THEM4,
POLR3D, C3orf18, MCCC2, ENPP4, INTS2, GPRIN3, UBE2Q2P1, TMPO, TPP2, MDC1, SLC4A7, XRCC3, TDRKH, ZBTB5, POU6F1, OSBPL3, RUFY2, ZNF16, IFFO2, HLCS, ZNF529, PIGL, MCUR1, POLR1A, EXOSC6,
NEO1, PHLPP2, ZNF337, KLF12, CLDND1, KLRC4-KLRK1, GK5, AUTS2, DNHD1, TTC3, ICE2, ZNF789, XPO4, OXNAD1, MTX3, NADK2, CEP95, ABCB1, PLCH2, P2RX4, TBC1D24, HACE1, PARP15, KIR3DL1, TXK
